Organism: Homo sapiens
Source: Enrichr library LINCS L1000 Chem Pert
Set type: genes differentially expressed after treatment with a drug or compound
Resource: https://clue.io/

Up-regulated or higher (120):
- ACKR4 (atypical chemokine receptor 4)
- ACOX1 (acyl-CoA oxidase 1)
- ADCK2 (aarF domain containing kinase 2)
- ADCY9 (adenylate cyclase 9)
- AHCYL2 (adenosylhomocysteinase like 2)
- AKAP13 (A-kinase anchoring protein 13)
- ALDH3A2 (aldehyde dehydrogenase 3 family member A2)
- APOBEC3A (apolipoprotein B mRNA editing enzyme catalytic subunit 3A)
- APOE (apolipoprotein E)
- ATP6V0A1 (ATPase H+ transporting V0 subunit a1)
- BCKDHB (branched chain keto acid dehydrogenase E1 subunit beta)
- C2CD2L (C2CD2 like)
- CAPN9 (calpain 9)
- CARD8 (caspase recruitment domain family member 8)
- CBLL1 (Cbl proto-oncogene like 1)
- CCDC7 (coiled-coil domain containing 7)
- CDH6 (cadherin 6)
- CDKL3 (cyclin dependent kinase like 3)
- COX7A2 (cytochrome c oxidase subunit 7A2)
- COX7B (cytochrome c oxidase subunit 7B)
- CPSF7 (cleavage and polyadenylation specific factor 7)
- CYP1A2 (cytochrome P450 family 1 subfamily A member 2)
- DCAF11 (DDB1 and CUL4 associated factor 11)
- DECR2 (2,4-dienoyl-CoA reductase 2)
- DPF2 (double PHD fingers 2)
- DPT (dermatopontin)
- DTNA (dystrobrevin alpha)
- DYNC1LI2 (dynein cytoplasmic 1 light intermediate chain 2)
- ECPAS (Ecm29 proteasome adaptor and scaffold)
- EID1 (EP300 interacting inhibitor of differentiation 1)
- EPS8 (EGFR pathway substrate 8, signaling adaptor)
- FGF14 (fibroblast growth factor 14)
- G6PC2 (glucose-6-phosphatase catalytic subunit 2)
- GART (phosphoribosylglycinamide formyltransferase, phosphoribosylglycinamide synthetase, phosphoribosylaminoimidazole synthetase)
- GNG5 (G protein subunit gamma 5)
- HAVCR1 (hepatitis A virus cellular receptor 1)
- HNF4A (hepatocyte nuclear factor 4 alpha)
- IFI44L (interferon induced protein 44 like)
- IFT74 (intraflagellar transport 74)
- IGF2R (insulin like growth factor 2 receptor)
- IGFALS (insulin like growth factor binding protein acid labile subunit)
- IL16 (interleukin 16)
- IL22RA1 (interleukin 22 receptor subunit alpha 1)
- IL6ST (interleukin 6 cytokine family signal transducer)
- ITGA2B (integrin subunit alpha 2b)
- ITGB3 (integrin subunit beta 3)
- ITPR1 (inositol 1,4,5-trisphosphate receptor type 1)
- KAT7 (lysine acetyltransferase 7)
- KBTBD11 (kelch repeat and BTB domain containing 11)
- KCND3 (potassium voltage-gated channel subfamily D member 3)
- KHDRBS3 (KH RNA binding domain containing, signal transduction associated 3)
- KIAA0319L (KIAA0319 like)
- KIF22 (kinesin family member 22)
- KIF5B (kinesin family member 5B)
- KLK13 (kallikrein related peptidase 13)
- KLKB1 (kallikrein B1)
- KRT31 (keratin 31)
- KRT4 (keratin 4)
- KRT84 (keratin 84)
- LHCGR (luteinizing hormone/choriogonadotropin receptor)
- LILRA6 (leukocyte immunoglobulin like receptor A6)
- LIMCH1 (LIM and calponin homology domains 1)
- LONP2 (lon peptidase 2, peroxisomal)
- MAPRE3 (microtubule associated protein RP/EB family member 3)
- MAU2 (MAU2 sister chromatid cohesion factor)
- MRPL24 (mitochondrial ribosomal protein L24)
- MTMR7 (myotubularin related protein 7)
- NBR1 (NBR1 autophagy cargo receptor)
- NEU2 (neuraminidase 2)
- NPAS1 (neuronal PAS domain protein 1)
- NPBWR2 (neuropeptides B and W receptor 2)
- NPEPL1 (aminopeptidase like 1)
- NPM1 (nucleophosmin 1)
- NR0B1 (nuclear receptor subfamily 0 group B member 1)
- NR0B2 (nuclear receptor subfamily 0 group B member 2)
- NR2F6 (nuclear receptor subfamily 2 group F member 6)
- NR4A3 (nuclear receptor subfamily 4 group A member 3)
- NRG1 (neuregulin 1)
- NRIP3 (nuclear receptor interacting protein 3)
- NUDT7 (nudix hydrolase 7)
- OLFM1 (olfactomedin 1)
- OR10J1 (olfactory receptor family 10 subfamily J member 1)
- PHC1 (polyhomeotic homolog 1)
- PIP4K2A (phosphatidylinositol-5-phosphate 4-kinase type 2 alpha)
- PKLR (pyruvate kinase L/R)
- PMP22 (peripheral myelin protein 22)
- PMPCA (peptidase, mitochondrial processing subunit alpha)
- PNLIPRP2 (pancreatic lipase related protein 2 (gene/pseudogene))
- PRKCI (protein kinase C iota)
- PRPF18 (pre-mRNA processing factor 18)
- PRY (PTPN13 like Y-linked)
- PSG3 (pregnancy specific beta-1-glycoprotein 3)
- PTMA (prothymosin alpha)
- QKI (QKI, KH domain containing RNA binding)
- RARB (retinoic acid receptor beta)
- REEP4 (receptor accessory protein 4)
- RIPOR1 (RHO family interacting cell polarization regulator 1)
- RPA1 (replication protein A1)
- RREB1 (ras responsive element binding protein 1)
- SEC63 (SEC63 protein translocation regulator)
- SHTN1 (shootin 1)
- SIGLEC8 (sialic acid binding Ig like lectin 8)
- SMYD3 (SET and MYND domain containing 3)
- SPICE1 (spindle and centriole associated protein 1)
- ST3GAL6 (ST3 beta-galactoside alpha-2,3-sialyltransferase 6)
- SYNRG (synergin gamma)
- TAF1D (TATA-box binding protein associated factor, RNA polymerase I subunit D)
- TBC1D1 (TBC1 domain family member 1)
- TG (thyroglobulin)
- TGM2 (transglutaminase 2)
- TM4SF1 (transmembrane 4 L six family member 1)
- TM9SF1 (transmembrane 9 superfamily member 1)
- TRPM3 (transient receptor potential cation channel subfamily M member 3)
- ULK2 (unc-51 like autophagy activating kinase 2)
- WASHC4 (WASH complex subunit 4)
- ZCCHC24 (zinc finger CCHC-type containing 24)
- ZNF329 (zinc finger protein 329)
- ZNF493 (zinc finger protein 493)
- ZNF512B (zinc finger protein 512B)
- ZWILCH (zwilch kinetochore protein)

Down-regulated or lower (191):
ADH5, EDNRB, BABAM2, EVL, AMACR, CD7, AQP4, CDC25B, HDGFL3, LPGAT1, BMS1, CFLAR, LIPA, RAC2, ESS2, GNG11, AGRP, CCHCR1, HFE, STAT5B, CD84, ANPEP, ADK, AQP1, DEPDC1,
COL9A2, PHGDH, CASP3, ANO2, DERA, FGFR2, AMDHD2, HDAC6, GFER, CHI3L1, ACAA1, ALX3, HAS1, CARMIL1, COPS7A, SLC25A14, BCR, CASP10, EGFL6, ICAM1, FPR3, FCER1G, ATPAF2, KAT6A, GUCY1B1,
ALOX12, JADE2, ABCA6, FOXG1, DHX34, MTERF3, HCG4B, ADAM22, OSGIN1, CTF1, HEMK1, ACTB, WASHC5, HSD17B11, AUH, CD6, ITGB3BP, GNPDA1, PTK2B, DAXX, ADAM23, EED, IPO13, CAMK1G, PSPH,
GPR37, ATXN7L1, BTG3, DNAJA3, ELF5, KHDC4, SH3BP5, SESN1, ASPH, FUT3, CYLD, TMCO1, ARIH2, GULP1, GRIN2C, HSPH1, NOSIP, DOC2B, JMJD6, CENPC, CCN2, FCHSD2, CCR9, PLSCR3, ABCF1,
NUS1P3, CCND3, ARHGAP25, MAP2K5, HDC, ABCD2, HNRNPH2, CCT8, CA4, CEBPE, DEPDC5, MAPKAPK2, DDX3X, APEH, DAP, ARRB2, RECK, SKIC2, ASB1, HCG4, COL8A1, AOC4P, FDFT1, DPYSL3, FTCD,
ARID5B, CCR2, KIF14, ELOVL5, LRRC15, PPAT, FAM149B1, CDC6, SGCB, BHLHE40, STAT3, FLOT1, JPT2, ARPC2, ABCA5, CALM1, ANXA5, ZSCAN12, NUP93, DDX4, EIF4A1, CYP27B1, FFAR3, BSPRY, CTNNA1,
APOM, DCLK2, ZNF586, EML3, GJB1, RFX5, CALU, GINS4, NNT, DMAC2L, CASP6, SQOR, KLHL21, ARSL, CALCA, SLC52A1, BCAN, FAT1, CD48, CYP3A43, CEP85, ANGPTL2, HSP90AB1, BNIP3L, SFN,
DHRS2, RGS10, AKT3, FKBP4, EGFR, RAB3GAP1, HAND2, CTRL, MELK, CLEC16A, DNAL4, ELAC1, PSMD2, TCERG1, TSR3, CACNB1

Gene set: CPC015 A375 6H-epirubicin hydrochloride-10.0
